Organism: Homo sapiens
Source: Enrichr library LINCS L1000 Chem Pert
Set type: genes differentially expressed after treatment with a drug or compound
Resource: https://clue.io/

Up-regulated or higher (82):
- ABHD4 (abhydrolase domain containing 4, N-acyl phospholipase B)
- ADH1B (alcohol dehydrogenase 1B (class I), beta polypeptide)
- ADIPOQ (adiponectin, C1Q and collagen domain containing)
- AKR1C1 (aldo-keto reductase family 1 member C1)
- AKR1C2 (aldo-keto reductase family 1 member C2)
- AKR1C3 (aldo-keto reductase family 1 member C3)
- ASNS (asparagine synthetase (glutamine-hydrolyzing))
- ASS1 (argininosuccinate synthase 1)
- ATF3 (activating transcription factor 3)
- BANK1 (B cell scaffold protein with ankyrin repeats 1)
- BCL6 (BCL6 transcription repressor)
- C1orf115 (chromosome 1 open reading frame 115)
- C2CD5 (C2 calcium dependent domain containing 5)
- CD24 (CD24 molecule)
- CDKN1A (cyclin dependent kinase inhibitor 1A)
- CETN2 (centrin 2)
- COL15A1 (collagen type XV alpha 1 chain)
- CPA3 (carboxypeptidase A3)
- CYP1B1 (cytochrome P450 family 1 subfamily B member 1)
- CYP51A1 (cytochrome P450 family 51 subfamily A member 1)
- DDIT3 (DNA damage inducible transcript 3)
- DDIT4 (DNA damage inducible transcript 4)
- DHCR7 (7-dehydrocholesterol reductase)
- EBP (EBP cholestenol delta-isomerase)
- ELOVL6 (ELOVL fatty acid elongase 6)
- FABP4 (fatty acid binding protein 4)
- FADS1 (fatty acid desaturase 1)
- FBLN1 (fibulin 1)
- FDFT1 (farnesyl-diphosphate farnesyltransferase 1)
- FDPS (farnesyl diphosphate synthase)
- FTH1 (ferritin heavy chain 1)
- GAS1 (growth arrest specific 1)
- GCH1 (GTP cyclohydrolase 1)
- GULP1 (GULP PTB domain containing engulfment adaptor 1)
- HDAC6 (histone deacetylase 6)
- HMGCR (3-hydroxy-3-methylglutaryl-CoA reductase)
- HMGCS1 (3-hydroxy-3-methylglutaryl-CoA synthase 1)
- HPGD (15-hydroxyprostaglandin dehydrogenase)
- IDH1 (isocitrate dehydrogenase (NADP(+)) 1)
- IDI1 (isopentenyl-diphosphate delta isomerase 1)
- INSIG1 (insulin induced gene 1)
- IRS2 (insulin receptor substrate 2)
- LDLR (low density lipoprotein receptor)
- LSS (lanosterol synthase)
- MAMLD1 (mastermind like domain containing 1)
- MECOM (MDS1 and EVI1 complex locus)
- MEGF9 (multiple EGF like domains 9)
- MID1 (midline 1)
- MSMO1 (methylsterol monooxygenase 1)
- NPC1 (NPC intracellular cholesterol transporter 1)
- NQO1 (NAD(P)H quinone dehydrogenase 1)
- NSDHL (NAD(P) dependent 3-beta-hydroxysteroid dehydrogenase NSDHL)
- NUPR1 (nuclear protein 1, transcriptional regulator)
- PEG10 (paternally expressed 10)
- PGD (phosphogluconate dehydrogenase)
- PHGDH (phosphoglycerate dehydrogenase)
- PIP (prolactin induced protein)
- PLAAT3 (phospholipase A and acyltransferase 3)
- PSPH (phosphoserine phosphatase)
- RPS6KA1 (ribosomal protein S6 kinase A1)
- RPS6KA5 (ribosomal protein S6 kinase A5)
- SCD (stearoyl-CoA desaturase)
- SCNN1A (sodium channel epithelial 1 subunit alpha)
- SFN (stratifin)
- SGCE (sarcoglycan epsilon)
- SLC7A11 (solute carrier family 7 member 11)
- SMCO4 (single-pass membrane protein with coiled-coil domains 4)
- SPINK1 (serine peptidase inhibitor Kazal type 1)
- SQLE (squalene epoxidase)
- SQSTM1 (sequestosome 1)
- SRD5A1 (steroid 5 alpha-reductase 1)
- SULT1A1 (sulfotransferase family 1A member 1)
- SYNE2 (spectrin repeat containing nuclear envelope protein 2)
- TM7SF2 (transmembrane 7 superfamily member 2)
- TMEM97 (transmembrane protein 97)
- TMSB15A (thymosin beta 15A)
- TMT1A (thiol methyltransferase 1A)
- TNFSF10 (TNF superfamily member 10)
- TPP1 (tripeptidyl peptidase 1)
- TSC22D1 (TSC22 domain family member 1)
- TXNRD1 (thioredoxin reductase 1)
- VAT1 (vesicle amine transport 1)

Down-regulated or lower (42):
- SERPINE1 (serpin family E member 1)
- FKBP10 (FKBP prolyl isomerase 10)
- TIMP3 (TIMP metallopeptidase inhibitor 3)
- PCDH9 (protocadherin 9)
- COL1A2 (collagen type I alpha 2 chain)
- SDC2 (syndecan 2)
- SELENOT (selenoprotein T)
- STC1 (stanniocalcin 1)
- PLOD2 (procollagen-lysine,2-oxoglutarate 5-dioxygenase 2)
- LOC100505650
- MTERF3 (mitochondrial transcription termination factor 3)
- GTPBP8 (GTP binding protein 8)
- SPINK2 (serine peptidase inhibitor Kazal type 2)
- ABCE1 (ATP binding cassette subfamily E member 1)
- SYNCRIP (synaptotagmin binding cytoplasmic RNA interacting protein)
- MBP (myelin basic protein)
- CTPS1 (CTP synthase 1)
- HOMER2 (homer scaffold protein 2)
- CCDC92 (coiled-coil domain containing 92)
- HOPX (HOP homeobox)
- FGFR3 (fibroblast growth factor receptor 3)
- BNIP3 (BCL2 interacting protein 3)
- IGL (immunoglobulin lambda locus)
- TGFB1 (transforming growth factor beta 1)
- CCL4 (C-C motif chemokine ligand 4)
- ADI1 (acireductone dioxygenase 1)
- TNC (tenascin C)
- CXCL14 (C-X-C motif chemokine ligand 14)
- S100A8 (S100 calcium binding protein A8)
- NME1 (NME/NM23 nucleoside diphosphate kinase 1)
- PAM (peptidylglycine alpha-amidating monooxygenase)
- CA2 (carbonic anhydrase 2)
- NRN1 (neuritin 1)
- SLC25A36 (solute carrier family 25 member 36)
- TPM4 (tropomyosin 4)
- BZW2 (basic leucine zipper and W2 domains 2)
- SLC25A32 (solute carrier family 25 member 32)
- QPCT (glutaminyl-peptide cyclotransferase)
- LYZ (lysozyme)
- YWHAE (tyrosine 3-monooxygenase/tryptophan 5-monooxygenase activation protein epsilon)
- PRDX4 (peroxiredoxin 4)
- ITM2A (integral membrane protein 2A)

Gene list: LJP007 HA1E 24H-AZD4547-10
